Trp53 Nutlin 3A Cajal GSE139539 1
Mus musculus, Enrichr library RNAseq Automatic GEO Signatures Mouse

Study: GSE139539
Set type: genes differentially expressed between conditions of a GEO RNA-seq study

Up-regulated or higher (250):
2310057M21Rik 4921528I07Rik 4930522L14Rik Abcb1a Acer3 Acox3 Adcy2 Adcy4 Adrb3 Akirin1 Alox5 Ankrd65 Anks1b Ano2 Ano5 Apobec1 Apol8 Appl1 Arhgap20 Arhgef28 Arhgef4 Arrdc4 Ascl2 Atg9b Bbs4
Bbs7 Bglap Bglap2 Bmp8a Btg1 C6 Cacna1e Cacng5 Cadm2 Ccdc17 Ccr8 Cdcp1 Celf4 Cep126 Ces2f Cfap144 Cgref1 Ckm Cldn34b2 Cnst Col18a1 Col9a3 Coro2a Coxfa4l2 Cps1
Csmd2 Cutal Cyfip2 Cyp26b1 Cyp3a16 Depdc7 Dffb Dgkh Dgki Dnah2 Dnm3 Dpyd Drc12 Eef1a2 Etnk2 Exoc3l2 Fabp3 Fam220a Fam221a Fam53b Fas Faxdc2 Fbxl4 Fcgbpl1 Flvcr1
Fstl4 Fzd10 Garnl3 Gclc Glis3 Glp1r Gm14126 Gm14506 Gm15828 Gm19002 Gm6162 Gm7452 Gm826 Gm8618 Gna15 Gnal Gpr55 Gpr87 Grm8 H2-Eb1 H2-Ob Has3 Haus2 Hebp2 Helq
Hhex Hilpda Hmgcs2 Homez Hrk Hs3st6 Iapp Ift25 Il6ra Impdh1 Inpp5d Insyn2a Itgb2 Itm2a Itpkc Ivl Kbtbd11 Kdm7a Klhdc1 Klhl38 Klhl8 Krt15 Lancl1 Ldb3 Ltb4r1
Ltb4r2 Ly6d Matn4 Mfap3l Mgat5b Mmp28 Pfn2 Mpp4 Mpp7 Mrpl41 Mrps31 Mrps6 Ms4a10 Mslnl Mtm1 Myl2 Nars2 Nectin4 Nfam1 Nfatc2 Nipal4 Nit2 Nlrp1b Nlrp1c-ps Nppc
Ntsr1 Opn4 Osbpl6 Pabir2 Pacs1 Pak6 Pard6g Pdk4 Pierce1 Plcd4 Plch2 Plcxd2 Pmaip1 Polr1e Ppef1 Ppil3 Ppp2r2c Prrg4 Prss38 Prss56 Prtg Psd2 Ptdss2 Ptges Pgf
Ptprt Pwp2 Rab23 Rai2 Ralgapa2 Rap1gap2 Rb1 Rbbp8nl Rgs14 Rhbdl2 Ripk4 Sag Robo1 Robo3 Rragd Rtkn S100a2 S100a3 Samd12 Samt1 Samt1b Scmh1 Sdr42e2 Sec14l4 Sec16b
Sh3bgrl2 Sh3yl1 Shisal2b Shpk Skic8 Slc29a4 Slc2a9 Slc4a11 Slc5a1 Slc5a11 Sncg Sned1 Snx16 Sorl1 Sox13 Spaca3 Spata18 Steap3 Stox1 Susd4 Synpo2 Sytl2 Taf6 Tbc1d24 Tbc1d8
Tdrd5 Tecta Tex15 Tjp3 Tmcc2 Tmem116 Tmem141 Tmem275 Tmem68 Trp53i11 Tshr Tspan7 Ttc7b Ttll10 Ttll9 Tuba8 Uggt2 Usp27x Usp32 Vkorc1 Wnt4 Wrap53 Xirp1 Zfand1 Zfp750

Down-regulated or lower (250):
Nnmt, Eno1, Loxl2, Kifc3, Serpine1, Trp53bp2, Col1a2, Tnk2, Hacd4, Flot1, Fzd2, Nbl1, Iqgap3, Nectin2, Lfng, Atp10a, LHFP, Map7d1, Sowahd, Il18, Rhbdl3, Efemp2, Gpr39, Rnf150, Fzd4,
Fbln5, Col1a1, Ehd2, Esyt1, Mt2, Ezr, Mpdz, Col3a1, Zfp185, Sparc, Samd1, Ptgs1, Svep1, Arnt2, Rspo1, Isg15, Ddah1, Plscr2, Flrt2, Slit3, Tubb2b, Gm13394, Anxa6, Dipk2a, Lox,
Trf, Mycn, Isyna1, Smtn, Ptms, Hip1, Acta2, Dock5, Flna, Slc16a1, Pard6b, Pkhd1l1, Steap2, Tmem98, Samhd1, Cavin2, Ccne1, Bmp4, Ifi44, Tagln, Fstl1, Mxra8, Tm4sf1, Pcolce, Pmp22,
Sox12, Akap12, Lpcat4, Nod1, Bicc1, Fgf2, Pkp4, Ajuba, Crb2, Ccl2, Rcan2, 2310022B05Rik, Septin11, Myh10, Add3, Nkain4, B3gnt9, Cdh11, Nfib, Ildr2, Trmt112-ps2, Pfn1, Atp6-ps, Bgn, Sema3a,
Shroom3, Rcn3, Ifit1, Chrd, Cobl, Syde1, Alcam, Plekhf1, Cavin1, Epb41l2, Gadd45g, Popdc1, Ccnd3, Sv2a, Slc44a2, Anxa2, Timp1, Vcl, Thbs1, Fgd3, Popdc3, Dpysl3, Smpd3, Adgrb2, Lgals3bp,
Ccdc80, Cdc42ep1, Arhgap29, Tgfb3, Il33, Fdps, Sulf1, Cd248, Nherf1, Msln, Gcnt1, Mgat3, Adamts5, Cebpd, Tmem63a, Nedd9, Tapbp, Mov10, Fmn1, Bmper, Krt18, Cxcl10, Amotl2, Tnc, Chst12,
Herc6, Map1a, Card19, Uaca, Irf7, Sfrp4, Ccn4, Plpp1, Gadd45b, Cdk6, Myrf, Col4a2, Col6a1, Fhdc1, F2r, Cxadr, Gal3st2, Sema6d, Myadm, Wwc1, Tram2, Olfml3, Pxdn, Abca9, Farp1,
Mtss1, Dap, Col6a2, Fhl1, Ifi204, Dhcr24, Tmem151a, Plekhg2, Hmcn1, Fbn1, Krt80, Lrrk1, Tns2, Zyx, Lmnb1, Rab27b, Scd1, Pcbp4, Oasl1, Uhrf1, Muc16, Stk26, Dlc1, Mgll, Dcn,
Sh3kbp1, Epdr1, Lims2, Idh2, Cemip, Oasl2, Dusp5, Rtp4, Scrn1, Slc4a4, Prph, Fscn1, Serpinb6b, Gpm6a, Atp1b1, Ltbp3, Nell2, Scd2, Crim1, Gata6, Arhgef10, Loxl1, Filip1l, Stard13, Pcdh18,
Angptl7, Ifi211, Trim16, Cp, Lrrn4, Sertad4, Prss23, Cnn2, Sh3bp4, Adamtsl3, Ogn, Tmem108, Upk3b, Upk1b, Sh3tc2, Dock8, Olfml2b, Hand2, Ttll7, Itga7, Adgrg1, Cavin3, Cdkn2a, Cnn3, Emp1
